CPC006 NCIH1694 6H-pik-90-10.0
Homo sapiens, Enrichr library LINCS L1000 Chem Pert

Set type: genes differentially expressed after treatment with a drug or compound
Resource: https://clue.io/

Up-regulated or higher (80):
- ABHD5 (abhydrolase domain containing 5, lysophosphatidic acid acyltransferase)
- ACO2 (aconitase 2)
- ACTG1 (actin gamma 1)
- ANK2 (ankyrin 2)
- ANKRD36BP2 (ankyrin repeat domain 36B pseudogene 2)
- APEH (acylaminoacyl-peptide hydrolase)
- APOE (apolipoprotein E)
- ASMT (acetylserotonin O-methyltransferase)
- ATP5PO (ATP synthase peripheral stalk subunit OSCP)
- ATXN2L (ataxin 2 like)
- BCL7A (BAF chromatin remodeling complex subunit BCL7A)
- BID (BH3 interacting domain death agonist)
- BNC2 (basonuclin zinc finger protein 2)
- CCND2 (cyclin D2)
- CD93 (CD93 molecule)
- CDKN1B (cyclin dependent kinase inhibitor 1B)
- CEP104 (centrosomal protein 104)
- CEP164 (centrosomal protein 164)
- CETN2 (centrin 2)
- CIB2 (calcium and integrin binding family member 2)
- COPZ1 (coat protein complex I subunit zeta 1)
- CTBP2 (C-terminal binding protein 2)
- CYB561 (cytochrome b561)
- DEGS1 (delta 4-desaturase, sphingolipid 1)
- DOCK6 (dedicator of cytokinesis 6)
- DR1 (down-regulator of transcription 1)
- DUSP11 (dual specificity phosphatase 11)
- EDA (ectodysplasin A)
- EHD1 (EH domain containing 1)
- EIF2B3 (eukaryotic translation initiation factor 2B subunit gamma)
- ENPP4 (ectonucleotide pyrophosphatase/phosphodiesterase 4)
- EPHB2 (EPH receptor B2)
- ERBIN (erbb2 interacting protein)
- ERG (ETS transcription factor ERG)
- EXOC1 (exocyst complex component 1)
- FOSL1 (FOS like 1, AP-1 transcription factor subunit)
- GABBR2 (gamma-aminobutyric acid type B receptor subunit 2)
- GOLPH3 (golgi phosphoprotein 3)
- GPRASP3 (G protein-coupled receptor associated sorting protein family member 3)
- HADH (hydroxyacyl-CoA dehydrogenase)
- HFE (homeostatic iron regulator)
- HTR3A (5-hydroxytryptamine receptor 3A)
- IPO4 (importin 4)
- ITGB5 (integrin subunit beta 5)
- KCNJ12 (potassium inwardly rectifying channel subfamily J member 12)
- KCTD5 (potassium channel tetramerization domain containing 5)
- KRT12 (keratin 12)
- KRT13 (keratin 13)
- LOC220594
- MTMR2 (myotubularin related protein 2)
- NPHS1 (NPHS1 adhesion molecule, nephrin)
- NPHS2 (NPHS2 stomatin family member, podocin)
- P4HA2 (prolyl 4-hydroxylase subunit alpha 2)
- POLR1HASP (POLR1H antisense, pseudogene)
- PTPRF (protein tyrosine phosphatase receptor type F)
- RBM6 (RNA binding motif protein 6)
- RPAIN (RPA interacting protein)
- SOX4 (SRY-box transcription factor 4)
- WASHC3 (WASH complex subunit 3)
- ZFAND5 (zinc finger AN1-type containing 5)
- ZNF783 (zinc finger protein 783)
- ZNF787 (zinc finger protein 787)
- ZNF79 (zinc finger protein 79)
- ZNF839 (zinc finger protein 839)
- ZNF84 (zinc finger protein 84)
- ZNF93 (zinc finger protein 93)
- ZNHIT1 (zinc finger HIT-type containing 1)
- ZNHIT2 (zinc finger HIT-type containing 2)
- ZNHIT3 (zinc finger HIT-type containing 3)
- ZNHIT6 (zinc finger HIT-type containing 6)
- ZNRF4 (zinc and ring finger 4)
- ZP2 (zona pellucida glycoprotein 2)
- ZPBP (zona pellucida binding protein)
- ZRSR2 (zinc finger CCCH-type, RNA binding motif and serine/arginine rich 2)
- ZSCAN12 (zinc finger and SCAN domain containing 12)
- ZSCAN16 (zinc finger and SCAN domain containing 16)
- ZW10 (zw10 kinetochore protein)
- ZYX (zyxin)
- ZZEF1 (zinc finger ZZ-type and EF-hand domain containing 1)
- ZZZ3 (zinc finger ZZ-type containing 3)

Down-regulated or lower (69):
- ABCE1 (ATP binding cassette subfamily E member 1)
- ACAT2 (acetyl-CoA acetyltransferase 2)
- ACO2 (aconitase 2)
- ACSF2 (acyl-CoA synthetase family member 2)
- ACSM1 (acyl-CoA synthetase medium chain family member 1)
- ADRA1A (adrenoceptor alpha 1A)
- AKTIP (AKT interacting protein)
- ANGPT2 (angiopoietin 2)
- ANGPTL4 (angiopoietin like 4)
- ANKRA2 (ankyrin repeat family A member 2)
- AOX1 (aldehyde oxidase 1)
- ARHGAP28 (Rho GTPase activating protein 28)
- ATP2A3 (ATPase sarcoplasmic/endoplasmic reticulum Ca2+ transporting 3)
- BTBD7 (BTB domain containing 7)
- C6orf62 (chromosome 6 open reading frame 62)
- CA3 (carbonic anhydrase 3)
- CALB2 (calbindin 2)
- CBR1 (carbonyl reductase 1)
- CCDC86 (coiled-coil domain containing 86)
- CCR1 (C-C motif chemokine receptor 1)
- CD300A (CD300a molecule)
- CD63 (CD63 molecule)
- CDSN (corneodesmosin)
- CEP170 (centrosomal protein 170)
- CMAS (cytidine monophosphate N-acetylneuraminic acid synthetase)
- COG2 (component of oligomeric golgi complex 2)
- COIL (coilin)
- COL10A1 (collagen type X alpha 1 chain)
- COL1A2 (collagen type I alpha 2 chain)
- CORO1A (coronin 1A)
- CYP2W1 (cytochrome P450 family 2 subfamily W member 1)
- DEFB1 (defensin beta 1)
- DHDDS (dehydrodolichyl diphosphate synthase subunit)
- DKC1 (dyskerin pseudouridine synthase 1)
- DYNC1LI2 (dynein cytoplasmic 1 light intermediate chain 2)
- EGFR (epidermal growth factor receptor)
- EID1 (EP300 interacting inhibitor of differentiation 1)
- EIF4G3 (eukaryotic translation initiation factor 4 gamma 3)
- ELAC2 (elaC ribonuclease Z 2)
- FZR1 (fizzy and cell division cycle 20 related 1)
- GABRA6 (gamma-aminobutyric acid type A receptor subunit alpha6)
- GNRHR (gonadotropin releasing hormone receptor)
- GRIN1 (glutamate ionotropic receptor NMDA type subunit 1)
- HHLA1 (HHLA1 neighbor of OC90)
- IDUA (alpha-L-iduronidase)
- IFT122 (intraflagellar transport 122)
- IL16 (interleukin 16)
- IL17RC (interleukin 17 receptor C)
- IL5RA (interleukin 5 receptor subunit alpha)
- INVS (inversin)
- ITGB4 (integrin subunit beta 4)
- JMJD7 (jumonji domain containing 7)
- KCNK15 (potassium two pore domain channel subfamily K member 15)
- KLHDC2 (kelch domain containing 2)
- KNG1 (kininogen 1)
- LEPROTL1 (leptin receptor overlapping transcript like 1)
- MTFR1 (mitochondrial fission regulator 1)
- MYLK (myosin light chain kinase)
- NR3C1 (nuclear receptor subfamily 3 group C member 1)
- OR10J1 (olfactory receptor family 10 subfamily J member 1)
- PIGF (phosphatidylinositol glycan anchor biosynthesis class F)
- PSMD2 (proteasome 26S subunit ubiquitin receptor, non-ATPase 2)
- RASGRP2 (RAS guanyl releasing protein 2)
- SMC4 (structural maintenance of chromosomes 4)
- TBC1D1 (TBC1 domain family member 1)
- TCEA2 (transcription elongation factor A2)
- TRPM3 (transient receptor potential cation channel subfamily M member 3)
- YJU2 (YJU2 splicing factor homolog)
- ZNF821 (zinc finger protein 821)
